Organism: Rattus norvegicus
Source: Enrichr library DrugMatrix
Set type: genes differentially expressed in rat or human cells and tissues after a compound
Resource: https://ntp.niehs.nih.gov/drugmatrix/

Up-regulated or higher (291):
Bri3 Hadhb F5 Rcl1 Grpel1 Net1 Apcs Icam1 Trappc13 Ca3 Irak1 Psmd2 Rnd2 Cyp2c6 Rrbp1 RGD1565157 Ywhah Ddc Lgals3 Ldhal1 Tmem205 Rarres2 Farp2 Stac3 Atp5f1a
Myd88 Acaa2 Nme2 Gcgr Rfc1 Fads1 Serpina3c Stap2 Pon2 Farsb Lamtor2 Hspa8 Tmed9 Pts Nit2 Ndufs6 Rida Dnajb9 Rps20 Scarb1 Lypla1 Jade1 Cd74 Adi1 Grhpr
Hmox1 Os9 Tbca Mbl1 Lrp11 Ets2 Idi1 C5h1orf210 Ndufs2 Sec11a Cops9 Dusp11 Ybx3 Son Cxcl1 Mtss1 Pxmp4 Rmnd5a Mrpl53 Id2 C3 Tmed2 Cfi Atp6v1f Rbp1
Slc22a1 Apoa5 Ndufs7 Akap4 Stard10 Zfp638 Cdh1 Ece1 Ebpl Pxmp2 Mgst1 F10 Mgat4b Sod2 Vdac3 Rps11 Pbld1 Txn1 Erlin1 Pnp Ndufa5 Ccl6 Fabp1 Tceal8 Fgb
Hadh Dcxr Churc1 Esd Sec23b Itih4 Prdx1 Apoa2 Cyp51 Tmem97 Mrpl41 Use1 Depp1 Ephx1 Rnf19a Nedd4l Arf4 Tagln2 Pfdn5 Hspa5 Clic2 Vdac2 Hacl1 Psmb9 Arl8b
Ahcy Creld2 Vegfa Uba2 Srd5a1 Asgr1 C4bpb Orm1 Maob Osgin1 Srd5a2 Smpd1 C4bpa Nob1 Serpina3n Vtn Atp5mc1 Ang Pcolce Col18a1 Cdc50a Pck1 Stard7 Prkd3 Serpina11
Diaph1 Hmgcs1 Pcbp1 Ubl3 Cept1 Amfr Akr7a3 Nudt4 Crym Auh Aifm1 Rpl6 Manf Ssr3 Rab11a Fmo5 Hmgn1 Akr1a1 Clta Stat3 Prxl2b Ninj1 Fam111a Cfl1 Gc
Cxxc5 C1qb Fth1 Smpdl3a Atp6v0b Immt Nqo1 Gch1 Cpt1a Dnaja2 Ccl22 Slco2b1 Acadm Ssr2 Kdelr2 Pccb Acadvl Ppp1ca Abhd2 Lamp1 Gne Cstb Zfp36l1 Dazap1 Gnmt
Rpl39 Akt2 Nipsnap3a Smim14 Rpl10 Upb1 Stt3b Mpnd Scp2 Cyp3a18 Emc3 Gamt Nherf1 Ivd Abcb11 Cltc Timm10 Serp1 Sephs2 Syvn1 Mrps35 Eif5 Lyz2 Psme2 Dennd5a
Cavin3 Hmgb1 Rpl35a Zfand6 Cideb Rps7-ps20 Sts Serping1 C1s Plbd2 C2 Hexa Itih3 A2m Vmp1 Cp Tgoln2 Glul Rps17 Cdv3l1 Wbp1l Sult2a1 Psmb4 Myh9 C1qa
Acta2 C1qbp Proc Hao2 Pex5 Nop10 Ei24 Cope Serpina10 Chchd3 Copz1 Lipc Tspan12 Shfl Man1a1 Stx5 Msmo1 Wbp2 Fabp7 Park7 Rnase4 C13h1orf115 Reep6 C1qc Slc39a8
Tmem150a Fgfr2 Baat Atp5f1c Myadm Rbis Tarbp2 Stradb Rpl29 Lcn2 Oaf S100a9 Cxcl12 Marchf6 Cand1 Ttc13

Down-regulated or lower (309):
Ndufb7, Acly, Acsl4, Slc17a5, Aqp5, Khk, Shmt2, Clpx, Hoga1, Gpalpp1, Ibsp, Uox, Slc10a1, Me1, Faap24, Pex19, Mtarc1, Slc25a30, Ufsp2, Aldh3a2, Apoc1, C9, Chst10, Ubl4a, Msantd4,
Adra2b, Rcbtb2, Pkig, Ces1c, Slc25a20, Ugp2, Mal2, Micos10, Pnrc1, Pgrmc1, Gck, Pigr, Ces1e, Lamp2, Npm1, Dhrs3, Gls2, Ephx2, Pgk1, Abtb2, Marveld1, Cib2, Ghdc, Osbpl9, Isca2,
Echs1, Sult1b1, Haao, Sars1, Rpl10a, Cth, Arf5, Camk1, Trap1, Hacd2, Tle5, Tmem126a, Glod5, Fahd2a, LOC120101643, Babam2, Rpl12, Tsku, Tat, Ndufb11, Vps51, Phb2, Dohh, Popdc2, Msrb1,
Comt, Sptbn1, Fst, Qprt, Atp5mc2, Hspe1, Tnf, Bkgd, Cyp3a23-3a1, Pah, Ugt2b15, Acyp1, Sult1a1, Mterf4, Rpl32, Fh, Akr1d1, Csad, Cyp7a1, Havcr1, Akr1c14, Hspb3, Adipor2, Clcn1, Adra1b,
Crot, Tollip, S100b, Apoa1, Jkamp, Naxe, Lamtor1, Pklr, Peli1, Rnf139, Rbm8a, Katnbl1, Acads, C1h11orf58, Spp2, Naxd, Tln2, Tmem14c, Vamp2, Cyp2c22, Rab29, Fah, St3gal6, Cyp17a1, Atp5mf,
Plg, Acaa1b, Napa, Sdc2, Mrpl28, Mgat3, Echdc2, Mrps24, Pmvk, Nop9, Lage3, Rrp7a, Cpb2, Pitpnb, Dpys, Cyb5a, Dpyd, Prdx4, Sdf2l1, Bsg, Rai14, Pttg1ip, Tst, Dstn, Inhbe,
Eci3, Nit1, Swi5, Rnls, Cox14, Hsbp1, Mrpl11, Rab38, Anp32a, Sert1, Fbxw5, Numb, Ftcd, Tuba1b, Tacr1, Mrps5, Sparc, Retsat, Ctsh, Dusp2, Lcat, Hrk, Mtch2, Pecr, Sar1b,
Ddx6, Cenpi, Nlgn2, Pgap6, Pacc1, Akr1c3, Hsd17b6, Ndufb5, Cdo1, Psmb3, Smad5, Tpt1, Gnb1, Nsa2, Atp5po, Uqcrh, Dhrs1, Hpn, Kcna2, Prodh2, Lhpp, Pabir1, Sdhb, Sap18, Mat1a,
Apoe, Tpsb2, Acadl, Nubp1, Mrps12, Gjb1, HSD3B, Pdia5, Fasn, H1f0, Tnfaip1, Aox1, Pcca, Adtrp, Bzw1, Rps19, Psmg1, Hprt1, Kynu, Slc26a8, Adora3, Ace, Insig2, Hrg, Prph,
Trnt1, Abcc6, Lactb2, Mag, Psma6, P4hb, Ppp4r3a, Mst1, Pkd2, Sod1, Nptxr, Dapk1, Glyatl2, Rps15, Rpl23, Banf1, Iah1, Acox1, Prdx2, Adprs, Pld2, Hspb8, Abhd14b, Acsl1, Txnip,
Ppp1r3c, Pkdcc, Cmc1, Mif, Prkci, Arhgef28, Eif4g2, Tram1, Crem, Pemt, Hp, Cd302, Cd1d1, Nedd8, Adh1c, Dnajc15, Selenop, Slc6a18, Rps6, Ssna1, Perp, Hal, Tmed7, Hmga2, Otc,
Dynlt3, Gstm1, Gsta3, Map2k5, Polr2i, Ldha, Gsta2, Slc25a25, Atp5mc3, Selenow, Lias, Mpc1, Cyp2e1, Sigmar1, Atp5pb, Slco1a1, Rps10, Gldc, Pcyt1a, Gstt3, Cox7b, Serpind1, Atp6v1c1, Srsf5, Cyp1a2, Aldh6a1,
Cyp2a2, Cdc42, Adora1, Dnpep, Slc35b4, Reln, Zfp354a, Slc27a2

Gene set: Zomepirac-11 mg/kg in Saline-Rat-Liver-1d
